GSE143994_2_v_1_ythdf1_human
Homo sapiens, Harmonizome dataset RummaGEO Gene Perturbation Signatures

hek293 control tt(nascent) rnaseq wild type cell line human embryonic kidney cells vs hek293 y1 ko tt(nascent) rnaseq ythdf1 / cell line human embryonic kidney cells (RummaGEO, )

Study: GSE143994
Link: https://rummageo.com/term-search?q=GSE143994
Set type: gene perturbation
Association: gene-gene perturbation associations by differential expression of genes across RNA-seq samples from NCBI GEO
Measurement: gene expression by RNA-seq

Increased expression (1011):
AASDH AASDHPPT ABCA5 ABCC4 ABCD2 ABCD3 ABCE1 ABCG2 ACADM ACOX1 ACRV1 ACSL1 ACSL3 ACTL7A ACTR2 ACTR3 ADAM22 ADAM32 ADGRV1 ADI1 ADSS2 AFF4 AGO1 AGO2 AGO3
AGPS AGXT2 AHCTF1 AHCYL1 AHR AIMP1 AIPL1 AKAP11 ALG10B ALG13 ALG6 ALS2 AMOTL2 ANAPC1 ANGEL2 ANK2 ANKRD13A ANKRD17 ANKRD18A ANKRD36 ANKRD36B ANLN ANXA2 AP1AR AP1G1
AP1S2 AP3B1 APPL2 ARCN1 ARHGAP24 ARHGEF12 ARID1B ARL14EP ARL5A ARL5B ARL6IP1 ARMC8 ARTN ASF1A ASPM ASPN ATAD5 ATF7IP ATG12 ATG2B ATG4C ATM ATOSA ATP10D ATP6V0A2
ATP6V1A ATP6V1C1 ATP7A ATPAF1 ATXN2 AVL9 B4GALT4 BAG4 BARD1 BAZ1A BAZ2B BBS7 BCAT1 BCLAF1 BLOC1S6 BMPR1B BMPR2 BNC2 BPNT2 BPTF BRAF BRD7 BRINP3 BRIP1 BROX
BRWD1 BTBD7 BZW1 C21orf91 C5orf24 C5orf34 CA2 CACNA2D1 CALCOCO2 CALN1 CAMSAP2 CANX CAPN7 CAPRIN1 CAPZA1 CAPZA2 CARNMT1 CASP8 CBL CBX5 CC2D2A CCDC138 CCDC82 CCDC88A CCDC90B
CCDC93 CCN2 CCND2 CCNG1 CCNH CCP110 CCT4 CD109 CDC123 CDC27 CDC40 CDC7 CDC73 CDRT15L2 CDV3 CEBPG CENPE CENPN CEP128 CEP164 CEP290 CEP295 CEP44 CEP78 CEP85L
CEPT1 CERT1 CGRRF1 CHCHD7 CHD9 CHEK1 CHIC1 CHKA CHORDC1 CHPT1 CHRNG CIP2A CKAP2 CLCC1 CLCN4 CLINT1 CLIP1 CLIP4 CLK4 CLOCK CLVS2 CMTR2 CNOT1 CNST CNTLN
CNTNAP3B COA1 COG6 COLEC11 COMMD2 COMMD3-BMI1 COPB2 COPS2 COPS8 COX11 CPEB4 CPLANE1 CPNE3 CPSF2 CPSF6 CREB3L2 CREBRF CRIPT CRLF3 CSRNP3 CTPS1 CTRB1 CUL2 CUL5 CUX1
CWC27 CWF19L2 CYLD CYP51A1 CZIB DARS1 DBF4 DBI DBR1 DBT DCAF13 DCBLD2 DCLRE1C DCP2 DCTN4 DCUN1D4 DDX17 DDX6 DENND1B DEPDC1 DEPDC5 DESI2 DGKE DHCR24 DHCR7
DHX15 DHX29 DHX36 DIAPH2 DIAPH3 DICER1 DIDO1 DIP2A DIP2B DIPK2A DMRTA1 DMXL1 DMXL2 DNAJB14 DNAJC10 DNAJC13 DNAJC3 DNM1L DPY19L1 DR1 DSC3 DTNA DTWD2 DTX3L DUOX2
DUSP2 DYNC1H1 DYNC1I2 DYNC2H1 DYNLL2 DZIP1 ECHDC1 ECT2 EDEM3 EEA1 EED EGFLAM EHBP1 EIF1AX EIF2AK2 EIF2AK3 EIF3E EIF4E EIF4G2 EIF5 EIF5A2 ELK4 ELOC ELP2 EMB
ENKUR ENPP3 EPC1 EPC2 EPG5 EPM2AIP1 EPRS1 ERCC6L2 ERCC8 ERI1 ERO1A EVI5 EWSR1 EXOC1 EXOC6B EXOSC6 FAM13A FAM13B FAM217B FAM241A FAM76B FAM91A1 FANCL FANCM FAR2
FARP1 FARP2 FASTKD2 FAT1 FBXL5 FBXO3 FBXO30 FBXO33 FBXO38 FBXO7 FDFT1 FER FERMT1 FERRY3 FGF13 FKBP14 FKBP15 FNBP1 FNBP4 FNDC3A FNIP1 FNTA FOXG1 FRMD4A FTO
FUBP1 FUNDC2 G2E3 G3BP1 G3BP2 GABPA GABRG3 GAPVD1 GASK1A GCA GDAP2 GDNF GEN1 GFM2 GFPT1 GK5 GLMN GLRA3 GLRX2 GLS2 GMPS GNA13 GNAI1 GNAI3 GNE
GOLGB1 GOLT1B GOPC GOSR1 GPAT4 GPATCH11 GPATCH2L GPNMB GPR135 GREB1L GRSF1 GSK3B GTF2H1 GTPBP10 GYG1 HACD2 HADH HBB HDAC2 HDAC9 HDLBP HDX HECTD1 HELZ HERC1
HEXB HEXIM1 HIF1A HLTF HMGCR HMGCS1 HNRNPC HNRNPH1 HS2ST1 HS6ST2 HSDL2 HSF2 HSPA14 HSPA2 HSPA4L HYCC1 HYCC2 ID2 IDH1 IDI1 IFI44 IFI44L IFT54 IGF2R IGFBP3
INIP INO80D INPP4B INSIG1 INSIG2 INTS13 INTS6 INTS7 INTU IPO11 IPO5 JAM2 KAT6A KDELR2 KDM3A KDM4C KDM6A KIDINS220 KIF21A KIF5B KIN KLF3 KLHL11 KLHL28 KLHL3
KLHL42 KLHL8 KMT2E KNTC1 KPNA4 KPNA5 KRIT1 KRT222 KTN1 LAMP2 LARP4 LARP4B LATS1 LCK LCORL LDLR LMBR1 LNX2 LPIN1 LRIF1 LRIG2 LRPPRC LRRC34 LRRC58 LRRFIP2
LTA4H LTN1 LYSMD3 LYZ M6PR MAGEC1 MAGI3 MALT1 MAML1 MAN1A1 MANBA MAP2K6 MAP3K2 MAP4K3 MAP4K5 MAP9 MAPK1 MAPK1IP1L MAPK9 MARCHF7 MBIP MBNL2 MCTS1 MED12L MED13
MED13L MED17 MED21 MGST1 MIA3 MIER1 MIER3 MIS18A MIS18BP1 MKLN1 MKX MLH1 MLLT10 MMGT1 MMS22L MOB1A MOB4 MORC2 MORC3 MPV17L MRPL1 MRPL3 MRPL30 MRPL42 MSH6
MSI2 MSMO1 MTAP MTHFD1 MTHFD2L MTMR2 MTMR3 MTMR9 MTPAP MVK MYNN MYSM1 N4BP2L2 NAA16 NAA30 NAA50 NABP1 NAMPT NAP1L1 NCBP1 NCKAP1 NCOA5 NCR3LG1 NDUFA10 NDUFS1
NDUFS7 NECTIN3 NEDD4 NEIL3 NF1 NF2 NFAT5 NFIB NFXL1 NKX3-1 NLRP11 NMD3 NMNAT3 NNT NOPCHAP1 NPEPPS NPIPB13 NPIPB2 NPIPB4 NPIPB5 NPR2 NR3C1 NR5A1 NRIP1 NSD1
NSMAF NTNG2 NUCKS1 NUDCD1 NUDT21 NUDT5 NUF2 NUFIP2 NUP58 NUP98 OCRL OGT OPHN1 OR2AT4 OR2D3 OSBPL11 OSBPL1A OTUD4 OTULIN OTX2 OXR1 PAFAH1B1 PAFAH1B2 PALM2AKAP2 PAPOLA
PAQR3 PAWR PAXBP1 PBRM1 PCBP2 PCDH17 PCDH9 PCDHB12 PCDHGA7 PCGF3 PCMT1 PCNT PCNX1 PCNX4 PCSK7 PDE1A PDHX PDK3 PEG10 PEX3 PGAP4 PHACTR2 PHC3 PHF10 PHF14
PHF20L1 PHF24 PHF6 PIAS2 PIK3C2A PIK3R3 PIP4P2 PITPNB PKP4 PLA2G12A PLA2G6 PLAA PLAGL1 PLCL1 PLEKHA3 PLGLB2 PLK2 PLK4 PLPP6 PLPPR4 PLS3 PLSCR1 PLXDC2 PMEPA1 PNLDC1
POGLUT1 POLK POLR1F POLR2B POMK POU2F2 PPFIA2 PPIP5K2 PPME1 PPP1CB PPP1R12A PPP1R15B PPP2R1B PPP2R2A PPP3CA PPP4R3A PPP4R3B PPP6C PPWD1 PRDM5 PRKAR1A PRKD2 PRKDC PRKRA PRMT3
PROSER1 PRPF18 PRPF38B PRPF39 PRRC1 PRTFDC1 PSMC6 PSMD12 PSME4 PTAR1 PTCH2 PTEN PTK2 PTPN11 PTPN13 PTPN2 PTPRN PUM2 PURA PXDN RAB10 RAB14 RAB18 RAB1A RAB21
RAB22A RAB33B RAB3GAP1 RAB3GAP2 RABGAP1L RABGGTB RABL3 RAD21 RADX RANBP2 RAP1B RAP1GDS1 RAP2A RASAL2 RAVER2 RBBP4 RBBP6 RBM17 RBM27 RBM33 RC3H1 RC3H2 RCAN1 RCBTB2 RCHY1
RDX REL RELCH REST REV1 REV3L RFPL4A RGS4 RHOT1 RIN1 RLIG1 RMND5A RNF128 RNF149 RNF19A RNF217 RNF38 RNPC3 RO60 ROCK1 ROCK2 RPF1 RRAGC RRH RRM1
RSPRY1 RSRC2 RTCB RTN4 RTRAF RYR2 S100A4 SACS SAMD9 SAR1B SASS6 SAV1 SBNO1 SCAF11 SCAF8 SCARB2 SCCPDH SCFD1 SCYL2 SEC23A SEC24A SEC24B SEC24D SEC31A SEC62
SECISBP2L SEL1L SEPTIN2 SEPTIN7 SERBP1 SERP1 SERPINA2 SERPINE3 SESN3 SF3A1 SGPP1 SH3GLB1 SH3RF1 SHPRH SIKE1 SKIC3 SLC12A2 SLC16A14 SLC18B1 SLC20A1 SLC22A5 SLC25A12 SLC25A36 SLC25A46 SLC2A13
SLC2A3 SLC30A1 SLC30A5 SLC30A7 SLC30A9 SLC35A3 SLC35B4 SLC35F5 SLC38A1 SLC5A3 SLC5A8 SLC60A2 SLC7A11 SLC7A3 SLF1 SLF2 SLITRK3 SMAD4 SMARCAD1 SMC4 SMC5 SMG1 SNAI2 SNAPC3 SNTB2
SNX13 SNX18 SOAT2 SOCS4 SOCS6 SOD2 SP7 SPAG1 SPC25 SPCS3 SPRING1 SPTAN1 SPTLC1 SQLE SREK1 SRP54 SRP72 SRSF10 SRSF11 SRSF4 SRSF6 SS18 SSH2 SSR3 STAG2
STARD4 STARD7 STAT1 STC1 STEEP1 STIL STK17A STK17B STX12 STXBP3 STXBP5 STXBP5L SUCLG1 SUGT1 SUSD5 SUZ12 SV2A SVIP SYAP1 SYT1 SYT16 SYTL5 TACC1 TAF1D TAF2
TAF3 TAOK1 TAS2R4 TBC1D32 TBC1D8B TBL1XR1 TBPL1 TBX3 TENM1 TENT2 TENT4B TET2 TEX10 TIA1 TIPARP TM9SF2 TMED5 TMED7 TMEFF2 TMEM107 TMEM161B TMEM245 TMEM59 TMEM65 TMEM70
TMTC3 TMX1 TNPO1 TNRC6C TOGARAM1 TOP2A TOPBP1 TOR1AIP2 TOR2A TPR TRAM1 TRAPPC8 TRIM2 TRIM23 TRIM44 TRIM59 TRIP11 TRIP12 TRMT13 TRPM6 TRPS1 TSC1 TSC22D2 TSLIG2 TSLIG3A
TSLIG3B TTBK2 TTC21B TTC3 TTR TUBE1 TUG1 TWSG1 TXLNG TXNDC16 TXNDC9 U2SURP UBA6 UBE2A UBE2D3 UBE3A UBE3C UBR3 UBXN4 UFSP2 UHMK1 UHRF2 UMPS UPF2 UPF3A
USP15 USP17L11 USP24 USP25 USP33 USP34 USP37 USP38 USP47 USP53 USP9X UTP25 VCPIP1 VDAC3 VMA21 VPS13A VPS13C VPS36 VPS45 VPS53 VPS54 VTA1 VWA8 WASHC3 WASHC4
WBP4 WDFY3 WDR3 WDR36 WDR7 WDR75 WRN WSB1 XG XRN1 YIPF4 YLPM1 YWHAH ZBED5 ZBTB21 ZBTB41 ZBTB44 ZC3H12C ZC3H13 ZC3H14 ZFC3H1 ZFX ZFYVE16 ZFYVE26 ZHX1
ZIK1 ZIM3 ZMYM4 ZNF100 ZNF124 ZNF148 ZNF207 ZNF283 ZNF37A ZNF426 ZNF430 ZNF431 ZNF496 ZNF532 ZNF638 ZNF644 ZNF680 ZNF695 ZNF708 ZNF714 ZNF721 ZNF737 ZNF761 ZNF804A ZNF83
ZNF92 ZNG1A ZNG1B ZNG1E ZNG1F ZNRF3 ZRSR2 ZSWIM5 ZW10 ZYG11B ZZZ3

Decreased expression (834):
A2M, AAMP, AARS2, ABCA1, ABCA2, ABCF1, ABHD14B, ABHD17A, ABT1, ACAP3, ACTG1, ACTMAP, ACTR1A, ACVR2B, ACY1, ADAMTS19, ADCK5, ADCYAP1R1, ADGRL1, ADRA2C, AEN, AGAP3, AGRN, AHCY, AHNAK,
AHNAK2, AKAP1, AKAP17A, AKR7A2, AKT3, ALDH1A2, ALDH1B1, ALDH3B1, ALS2CL, ALX4, ALYREF, AMOT, AMT, ANAPC11, ANKRD28, ANKRD42-DT, ANP32A, AP2S1, ARF1, ARFGAP1, ARFIP2, ARFRP1, ARID3B, ARIH2, ARK2C,
ASAP2, ASAP3, ASB11, ASPNAT, ASXL3, ATAD3B, ATF4, ATP13A1, ATP5MK, ATXN1, AURKAIP1, AXIN2, B4GAT1, BACH2, BAHD1, BARHL2, BBS4, BCCIP, BCL11A, BCL7A, BCOR, BEND3, BET1L, BMP4, BMP6,
BOLA3, BORA, BRD1, BRD2, BRD9, BRSK2, BTBD3, BTG1, BTN2A1, BTN2A2, C11orf68, C11orf96, C19orf25, C1orf167, C1orf198, C1orf35, CA8, CACUL1, CALR, CAMTA1, CATSPERE, CBARP, CBX2, CBX6, CCDC137,
CCDC183, CCDC71, CCND1, CCNE1, CCR9, CD24, CDC25B, CDCA7L, CDK5R1, CDK6, CDKAL1, CDPF1, CDX2, CEBPA, CECR2, CELF2, CELSR1, CENPB, CEP250, CFAP161, CHCHD2, CHERP, CHML, CHRM3, CHRNA5,
CHSY1, CIDEC, CLASP1, CLK3, CLN6, CLSTN1, CMIP, CMTR1, COLGALT1, COMTD1, COX8A, CPSF4, CPT1A, CRELD1, CROCC, CSK, CSNK2A2, CSRP2, CTDSP2, CTNNB1, CTXN1, CXCR4, CXXC5, DACH1, DACT1,
DAXX, DCDC2, DCLRE1A, DCTPP1, DDIT4, DDOST, DDX28, DDX39B, DDX51, DDX56, DEK, DFFA, DGCR8, DHRS13, DHRS3, DHRS7B, DHX30, DIRAS1, DLX1, DNAJC6, DNMT3B, DSPP, DUSP12, DUSP4, DUSP7,
DVL1, DYNLRB1, DYNLT4, E2F1, E2F3, E4F1, EEF1A1, EFNB1, EFNB2, EGFL7, EGFR, EHHADH, EID2B, EIF1AD, EIF1B, EIF2S2, EIF3B, EIF4G1, EIF6, ELAVL2, ENGASE, ENO1, ENTR1, ENTREP3, EPAS1,
EPPK1, ERRFI1, ETF1, FAAP20, FAM120C, FAM133A, FAM43B, FAM8A1, FARS2, FASN, FASTK, FASTKD5, FBLN5, FBRS, FBXO22, FEN1, FGFR1, FGFR2, FGFRL1, FHAD1, FHIP2B, FKBP1A, FOS, FOXA1, FOXB1,
FOXC1, FOXF2, FOXO3, FOXP1, FOXP2, FRAT1, FRAT2, FREM2, FSCN1, FURIN, FZD8, GABARAPL1, GALE, GAREM2, GATA6, GATD3, GCNT1, GFOD1, GINS3, GJB2, GLO1, GLT8D1, GMDS, GMEB2, GMNN,
GMPPB, GNL3, GPAA1, GPAM, GPRIN1, GPS1, GRB10, GRK6, GRM7, GRWD1, GTPBP3, GUSB, GYPC, H1-10, H1-2, H1-3, H1-4, H2AC11, H2AC12, H2AC4, H2AC6, H2BC11, H2BC12, H2BC13, H2BC15,
H2BC17, H2BC26, H2BC4, H2BC5, H3C7, H4C15, HAND1, HEATR1, HELZ2, HEMK1, HES4, HHEX, HIC2, HIGD2A, HIVEP1, HM13, HMG20B, HMGA1, HMGN4, HNRNPH3, HNRNPUL1, HOXA1, HOXA10, HOXA11, HOXA13,
HOXA3, HOXA5, HOXB3, HOXB5, HOXB6, HOXB9, HOXC10, HOXC11, HOXC4, HOXC6, HS6ST1, HSD17B4, HSP90AB1, HSPA12A, HSPA1B, IAPP, ICMT, IER5, IFRD2, IGF1R, IGF2BP2, IL27RA, ILF2, IMPDH2, INO80E,
INTS11, IP6K2, IRAK1, IRF2BP1, IRF2BPL, IRX4, ISG20L2, ISYNA1, ITPRIPL1, JAG2, JAGN1, JARID2, JMJD4, JPT1, JRK, KBTBD11, KCNC4, KCNJ4, KCNK5, KCNQ4, KCTD12, KCTD15, KIT, KLF14, KLF5,
KLF9, KLHL17, KLHL21, KLHL27, KNOP1, KPNA2, LAMTOR2, LAPTM4B, LARP6, LGSN, LIPE, LNP1, LOC102724023, LOC102724560, LONP1, LRATD2, LRFN1, LRIG1, LRIG3, LRP10, LRP2, LRRC27, LRRC47, LRRC8D, LURAP1L,
LYSMD4, MAF, MAGEB2, MAGEF1, MAN2A2, MARCKSL1, MAVS, MBOAT7, MCM3, MCM5, MED22, MEGF6, MEIS2, MELTF, MFN2, MGAT4B, MGME1, MIB2, MIDEAS, MKI67, MMP23B, MMP24OS, MNX1, MOGAT3, MORF4L1,
MRM2, MRPL10, MRPL13, MRPL14, MRPL17, MRPL20, MRPL24, MRPL37, MRPL46, MRPL55, MRPS11, MRPS18B, MRPS34, MRTO4, MTCH1, MTOR, MXI1, MYC, MYCL, MYLIP, MYO1E, MYO5C, MYOM2, NACC1, NBEAL2,
NCBP2, NCBP2AS2, NDUFA11, NDUFAB1, NDUFAF3, NELFE, NGFR, NGRN, NICN1, NKG7, NLGN2, NME4, NOC2L, NOL7, NOL9, NOLC1, NOP56, NOTCH1, NPRL2, NPTX1, NQO2, NR2C2AP, NR6A1, NRXN3, NSFL1C,
NT5DC2, NTMT1, NUDT16L1, NUP153, NUP210, NUP62, NXT1, OGFOD2, OLIG2, OTULINL, OXLD1, PACSIN1, PAGR1, PALB2, PANK4, PAPSS2, PAQR4, PARP1, PAX6, PCDH1, PCDH7, PDE4A, PDIA4, PDLIM1, PDLIM7,
PDXK, PDZRN3, PEF1, PER1, PES1, PEX14, PFDN6, PFN1, PGAM4, PHB2, PHF13, PHF21B, PHF5A, PHGDH, PHKG1, PIBF1, PIH1D1, PIKFYVE, PIM3, PKDCC, PKM, PKNOX2, PLAGL2, PLCB3, PLCXD1,
PLEKHA6, PLPP3, PMAIP1, POFUT1, POLGARF, POLL, POLM, POLR1D, POLR1H, POLR2H, POMGNT2, POU3F2, POU3F3, POU4F1, PPAN-P2RY11, PPARA, PPARGC1A, PPCDC, PPDPF, PPIF, PPP1R11, PPP1R14C, PPP1R3C, PPP1R9B, PPP2R2D,
PPP4C, PPRC1, PRMT2IP, PRNP, PROX1, PRPF19, PRR3, PRRC2A, PSMA4, PSMC3IP, PSMG4, PTCH1, PTGR3, PUSL1, PYCR1, PYCR2, QARS1, QPCTL, RALY, RALYL, RANBP1, RARB, RASSF1, RASSF2, RBCK1,
RBM12, RBM15, RBM15B, RBM38, RBP1, RCC2, RDH8, REELD1, REPIN1, RER1, REXO1, RGMB, RGS14, RGS16, RHBDD2, RHOB, RHOT2, RIC8A, RIOK1, RNF26, ROBO1, RORA, RPL10A, RPL13A, RPL15,
RPL18, RPL18A, RPL22, RPL29, RPL3, RPL32, RPL35A, RPL4, RPL7L1, RPL8, RPLP0, RPLP1, RPP25, RPS10, RPS14, RPS15, RPS17, RPS18, RPS19BP1, RPS2, RPS5, RPS7, RPUSD3, RREB1, RRP36,
RRP7A, RTL6, RUVBL2, S1PR1, SALL2, SAMD11, SAPCD2, SAR1A, SATB1, SATB2, SCAMP2, SCAND1, SCO2, SDF4, SDHAF1, SDK2, SEC31B, SEMA6A, SEPHS2, SEPTIN1, SERTAD4, SETD1B, SF3B4, SFRP1, SGTA,
SH3PXD2B, SH3RF3, SHISA2, SHISA5, SHISA8, SHMT2, SIN3A, SIRT1, SIX1, SIX4, SKI, SKOR2, SLC10A3, SLC12A4, SLC1A5, SLC22A23, SLC23A1, SLC25A28, SLC25A29, SLC29A1, SLC35G2, SLC38A10, SLC4A2, SLC68A1, SLIT2,
SLPI, SMCR8, SMIM13, SNAP47, SNRPA, SNRPA1, SNRPB, SNRPC, SNRPD2, SNRPN, SNTG2, SNX33, SOX12, SOX4, SP9, SPCS1, SPMIP6, SPOUT1, SPPL2A, SPPL2B, SPRED2, SPRTN, SPRY1, SPRY2, SRGAP2,
SRRT, SRSF3, SSBP1, SSU72, ST3GAL6, STIP1, SUFU, SULT4A1, SZRD1, TANK, TBC1D4, TBCC, TCEA2, TCF19, TCOF1, TENT5A, TFAP2A, TFRC, TGIF1, TGIF2, THAP3, THAP7, THEM6, THRB, TICRR,
TIMM13, TIMM23, TKT, TLE3, TLNRD1, TM7SF2, TMCO2, TMED3, TMEM140, TMEM14B, TMEM177, TMEM178B, TMEM201, TMEM205, TMEM259, TMEM42, TMEM63B, TMUB1, TNFRSF21, TNRC18, TOB2, TOE1, TOMM6, TOP3A, TP73,
TPD52L2, TRABD, TRAF4, TRAPPC1, TRIB1, TRIM11, TRIM27, TRIM47, TRIM71, TRIP10, TRMT10C, TRMT2A, TRNP1, TSC22D3, TSHZ1, TSHZ3, TSPAN12, TSR1, TTI1, TTLL3, TUBA1B, TUBB, TUBB4B, TULP2, TUT1,
TWNK, TXNDC5, TYSND1, UBA52, UBALD1, UBE2E1, UBE2J2, UBE2M, UBE2S, UBIAD1, UBL4A, ULK3, UQCC1, UQCR11, UQCRC1, URB2, USP28, USP3, VARS1, VCAN, VDAC2, VHL, VILL, VPS37D, VWA7,
WBP1, WDR44, WDR46, WDR53, WDR6, WDR64, WDR73, WDR90, WNT5A, XRCC3, YTHDF1, ZBTB18, ZBTB47, ZBTB48, ZCCHC24, ZDBF2, ZDHHC3, ZFP36L1, ZIC3, ZKSCAN4, ZKSCAN8, ZMIZ1, ZNF12, ZNF133, ZNF212,
ZNF217, ZNF23, ZNF282, ZNF292, ZNF296, ZNF3, ZNF322, ZNF343, ZNF395, ZNF416, ZNF423, ZNF449, ZNF48, ZNF503, ZNF516, ZNF518B, ZNF521, ZNF579, ZNF580, ZNF581, ZNF589, ZNF646, ZNF681, ZNF703, ZNF710,
ZNF791, ZNF85, ZNF865, ZNRD2, ZPBP, ZSCAN12, ZSCAN26, ZSCAN9, ZSWIM8
